Organism: Homo sapiens
Source: Harmonizome dataset Carcinogenome Chemical Perturbation Carcinogenicity Signatures
Set type: small molecule perturbation
Association: gene-small molecule perturbation associations by differential expression of gene following small molecule perturbation
Measurement: gene expression by L1000 assay

Increased expression (43):
SLC25A14 GPER1 MAP7 CCDC85B LYRM1 EDEM1 HBA1 HSPA1A MFHAS1 COMP BAMBI CNRIP1 CYFIP2 AIFM1 CASP7 OLFML2B AGR2 CD47 FAR2 FRAT2 P2RY13 NINJ2 PXMP2 THTPA MTHFD1
FUT4 ARPP21 DXO ATP13A2 TPGS1 CPEB1 LRFN4 PHF10 PIGV CYTL1 KLHDC4 LGR5 LOC124905743 EXD2 LDHA CAMTA2 POLE ZC2HC1C

Decreased expression (71):
ANXA2 KRT14 UFM1 PRPF4 RPA3 HAT1 TUBB6 COG7 RPS5 CBR3 RBM34 BFAR RNF125 HIF1A FAIM SMARCAL1 TBC1D2 MPHOSPH8 TUBGCP5 TRIM56 MRPS31 CIRSR CDCA4 LMBR1L SOWAHC
PIBF1 GMPPA CAPN2 POLR3E NANS DCTN5 CREB3L2 ZNF611 DSN1 TOMM20 TRIP10 KRT5 CYP27A1 ALAD MTR LCMT1 SMC5 ULBP2 SURF2 SQSTM1 HIRIP3 SAP30BP PLEKHB2 TNNI2 SSB
PALB2 SMYD5 DENND5B NMRK2 FTL POLE3 P3H3 CD9 NFATC2IP ZNF426 CLEC2D ELP3 TTF1 ZNF136 MCC ADAMTSL4 MILR1 TUBA4A EFS MBTD1 TEP1

Set: CRCGN015_MCF10A.TP53.M_24H:H14
methyl methacrylate 32.81 um perturbation at 24 h in MCF10A.TP53.M (Carcinogenome)
